# RBPMS

Organism: Homo sapiens
Source: Harmonizome dataset CM4AI KOLF21J CRISPRi Gene Perturbation Atlas
Set type: gene perturbation
Association: gene-gene perturbation associations by differential expression of gene A following perturbation of gene B
Measurement: gene expression by RNA-seq

RNA binding protein with multiple splicing. This gene encodes a member of the RNA recognition motif family of RNA-binding proteins. The RNA recognition motif is between 80-100 amino acids in length and family members contain one to four copies of the motif. The RNA recognition motif consists of two short stretches of conserved sequence, as well as a few highly conserved hydrophobic residues. The encoded protein has a single, putative RNA recognition motif in its N-terminus. Alternative splicing results in multiple transcript variants encoding different isoforms. [provided by RefSeq, Jun 2013] (NCBI Entrez Gene Database, 11030)

Increased expression (275):
HLA-DQB1, PTCRA, ARHGEF38, HAO2, C19orf38, CHADL, WDR87, EPX, SERPINE3, UNC13C, NT5DC4, PADI4, PRELP, C20orf203, MYZAP, SLC5A11, RHOXF2, UBA7, UTRN, USH1G, COL6A6, NWD2, IRGM, MUC13, TBX10,
C11orf16, SPINK1, CTRC, SLC26A4, SLC16A11, CARD18, ACTL10, ERAS, PRB2, SLC22A11, HNF4A, GJA3, CD5, PARP3, DNAJC5B, EQTN, TMPRSS11A, ARL5C, TMEM191B, PCDHB1, ANKRD34A, OTUD6A, BIRC3, NOTUM, TNFRSF4,
USP50, TDRD6, GMFG, OR1L8, COPZ2, TAL2, GPR26, MAGEA6, UGT1A8, ZNF662, RAX, PKP1, SLC4A9, PCDHGB3, OR2AG1, PAX6, FAM156B, MFAP5, LRRC63, LOC124900192, ACER1, HTRA4, STX11, SRGN, SPRR2A,
FIMP1, MLN, CEACAM8, SLC1A7, NECTIN4, COL3A1, ABCC12, TMOD4, SEPTIN14, ASDURF, LY6S-AS1, MDFIC2, TMEM238L, SERTM2, CIBAR2, PEAK3, ELOA2, RNF227, CFAP100, TRARG1, LORICRIN, GUCY1A1, BDKRB2, GC, PRR18,
OR2L2, C1QTNF1, SLC45A2, MYH13, OR2AT4, TMEM235, UROC1, NR1I3, CBLN2, LOC124909439, CLDN9, PRR4, GJD2, S100P, GCSAM, ARL14EPL, GATA1, TBC1D1, LTF, LTB, IL1RN, IL1R2, TACR2, SBSN, PTPRN2,
S100B, TUBA3D, PTGDR, QNG1, KRT222, GCOM1, GET4, C2orf66, GOLGA6A, GOLGA6D, HMGCS2, LAIR1, HAVCR1, CDH19, MAMLD1, DPRX, MAMDC4, CALML5, ANKRD62, BOLL, SERPIND1, COL11A2, ZNF366, KCNK7, CLDN34,
CST7, EBLN1, NAF1, SYNE3, SMR3B, DRD4, PGR, UBXN10, NCR3, ALDH1B1, TCAP, GSC2, EFCC1, OR8J1, OPALIN, ETV3L, SUGCT, RAB3GAP2, GPR68, IP6K3, C2CD4A, PCDHGA8, SHISA8, DHH, BCL2L15,
PPP1R14D, P2RX2, KIAA1210, FBXO47, MLIP, SAMD7, NR5A1, OR52N4, DDX4, SULT1C3, LRRC74B, TAS2R19, ITPKA, CHAD, TNFSF4, GPR179, FEV, BMP3, GRAP2, SOBP, THEM5, GREM2, AGBL4, OR4D9, LPO,
GALNT5, MT1A, SLC34A1, MMP3, DSPP, ACADL, PSD2, LEP, KRTAP5-2, SPAG8, ASCL3, DCST1, KIAA1755, CDC42SE1, SUPT3H, THAP1, ADAMTSL4, SPIN4, CCM2L, JAG1, CYP46A1, ZNF324, ASB14, VMAC, NEGR1,
COLEC10, INSM1, KLHL35, FXYD2, UPF2, EPS15, CTNNBL1, SRSF4, MEIS3, TTC12, RAB22A, SLC25A43, SH2D7, DAG1, PARD6G, STRBP, CREB3, EIF4ENIF1, SGPP1, GCN1, BOLA3, FOXD1, ACSS2, JAK2, HGSNAT,
RAB11FIP2, SPOCK3, UBOX5, NUDT7, COPRS, CERS5, PRRG3, FAS, TNRC6A, TGFBI, SLC25A38, UBE2O, GPC6, ZDHHC5, TNNI3K, GPRASP1, MAP9, ZRANB1, NHLRC2, C8orf82, SAMD1, ZNG1A, KLF15, GNAO1, STAU1

Decreased expression (140):
TUBA8, RASSF5, ERN2, PPP1R42, IFITM1, PRSS53, SPMAP2L, SPDYE6, DUSP28, PCDHGB4, CCDC17, ARHGAP20, CALCRL, OPRK1, TNN, PTAFR, GJB5, MYO1A, MMP28, VWC2L, MMP12, ANGPTL4, KCNE5, GLRA1, ASB12,
CSMD3, PARP15, ARHGAP30, TCEAL4, SP100, FPGT, HSPA1L, SIAH3, C10orf105, PCDH20, UPK1B, FAAP20, TMEM196, MEIS2, CFAP77, YWHAE, ITPRID1, P2RX5, TTC22, DEPDC7, OLFML1, SIX4, FAM177B, CLEC4C, SMPD3,
LEF1, MUC19, STAC3, NTN5, GET1, CYRIB, TMEM263, PHPT1, DIXDC1, POLR3D, NEIL2, FAM219A, ANKRD34B, AP1S1, CCL28, CTSA, SLC7A8, WDR77, GSTP1, MRPL21, HNRNPLL, IP6K2, RPS15, ATG14, GADD45G,
AQP4, POU2F3, RLN1, SLC22A17, UTP4, CPNE4, DDX41, TMEM170B, MNS1, ACVR1C, DEMA1, ABCB5, NEK9, SLC1A1, ADAP2, NKX1-2, TCAF1, XPO7, GPNMB, TCEAL3, BEND4, RALA, SUMO2, FIZ1, TM4SF18,
IGLON5, RNF126, TPK1, COL8A1, SEZ6L2, RTCA, PRR14, ATP6V1C2, INCENP, ANP32B, RNF180, DNAJA1, CDC25C, DYRK3, CDO1, B4GALT7, GJA1, FSCN3, MRAP, KIAA0040, PTOV1, FEZF1, SPRTN, ZNF675, COPS6,
SSH2, MEX3D, MBOAT1, ZFAND6, VBP1, STEAP1B, ALS2, FGD1, NKAIN2, PDLIM5, SAV1, ALG1L2, AASDH, APOE, USP5
